# ME-31-RM40_0.01uM

Organism: Homo sapiens
Source: Harmonizome dataset NIBR DRUG-seq U2OS MoA Box Gene Expression Profiles
Set type: drug perturbation
Association: gene-drug perturbation associations by differential expression of gene following drug perturbation
Measurement: gene expression by RNA-seq

Dose=0.01uM, (E)-3-[4-[(2-carbazol-9-ylethylamino)methyl]phenyl]-N-hydroxyprop-2-enamide, Histone Deacetylase (HDAC) Inhibitors targeting HDAC9, HDAC5, HDAC7, HDAC8, HDAC11, HDAC10 (Novartis, 11058122)

Increased expression (22):
MT2A, HBA2, TIMP1, MT1E, SYTL3, MS4A4A, SLC6A3, CCDC85B, RPL28, ATP5MC3, FRMD6, SYP, BABAM2, RPL41, KRTAP2-3, OTOP2, BOLA2B, MRPL41, SYT5, VGF, IL18, IER3

Decreased expression (15):
- SMIM29 (small integral membrane protein 29)
- HDGF (heparin binding growth factor)
- TNNT2 (troponin T2, cardiac type)
- GPC1 (glypican 1)
- AP1M2 (adaptor related protein complex 1 subunit mu 2)
- EPS8L2 (EPS8 signaling adaptor L2)
- PCYT2 (phosphate cytidylyltransferase 2, ethanolamine)
- COL1A1 (collagen type I alpha 1 chain)
- GNAS (GNAS complex locus)
- SERPINH1 (serpin family H member 1)
- CHD4 (chromodomain helicase DNA binding protein 4)
- GLS2 (glutaminase 2)
- SDC2 (syndecan 2)
- ADI1 (acireductone dioxygenase 1)
- MDK (midkine)

Link: https://pubchem.ncbi.nlm.nih.gov/compound/11058122
